benzethonium
Homo sapiens, Harmonizome dataset LINCS L1000 CMAP Chemical Perturbation Consensus Signatures

Set type: small molecule perturbation
Association: gene-small molecule associations by differential expression of gene following small molecule perturbation
Measurement: gene expression by L1000 assay

Increased expression (30):
TP53 SNHG32 TRAPPC6A CCDC28A TOMM34 ACTMAP LARP6 CDKN1A GARS1 GGPS1 NUPR1 GADD45B TAOK3 ATF3 PCGF1 ACSS3 NFKBIA MAP2K5 SHMT2 PCK2 SLC7A11 CEBPG NME7 AZI2 SLC3A2
PMAIP1 EIF1 CCNB1IP1 TPPP3 CASK

Decreased expression (19):
MCM10, CDC42, GINS2, POP1, XIC, FEN1, MRPL20, DSCC1, CDC25A, GINS1, MCM6, MCM3, NCAPH, TK1, ATAD5, POLG2, ARPC5L, SAC3D1, OIP5
